Organism: Homo sapiens
Source: Enrichr library LINCS L1000 Chem Pert
Set type: genes differentially expressed after treatment with a drug or compound
Resource: https://clue.io/

Up-regulated or higher (37):
TNFAIP8 ZNHIT2 CTSL CDC5L AKT3 EBP ZNF783 ADH5 ZZEF1 FOXM1 HEMK1 EAPP ARID4B FBXO11 TATDN2 EDA EPS15 TRIM13 ZSCAN12 BLOC1S1 ZNHIT6 ABCA1 CFH ZYX DCAF11
PKP3 PROS1 ZC3H7B USP14 DYNC1LI2 ADCYAP1 COL19A1 HESX1 DICER1 BNC2 CRB1 PPP2R5D

Down-regulated or lower (13):
- CREBL2 (cAMP responsive element binding protein like 2)
- NR4A3 (nuclear receptor subfamily 4 group A member 3)
- PCLAF (PCNA clamp associated factor)
- APOC1 (apolipoprotein C1)
- TSKU (tsukushi, small leucine rich proteoglycan)
- SGF29 (SAGA complex associated factor 29)
- YRDC (yrdC N6-threonylcarbamoyltransferase domain containing)
- ASGR1 (asialoglycoprotein receptor 1)
- PRAMEF11 (PRAME family member 11)
- FXYD5 (FXYD domain containing ion transport regulator 5)
- SMC4 (structural maintenance of chromosomes 4)
- PCMT1 (protein-L-isoaspartate (D-aspartate) O-methyltransferase)
- ALDH7A1 (aldehyde dehydrogenase 7 family member A1)

Gene list: CPC010 MCF7 24H-BRD-K78278890-10.0
